# Almonertinib (mesylate)_SW1417

Organism: Homo sapiens
Source: Harmonizome dataset Tahoe Therapeutics Tahoe 100M Perturbation Atlas
Set type: drug perturbation
Association: gene-drug perturbation associations by differential expression of gene following drug perturbation
Measurement: gene expression by RNA-seq

Almonertinib (mesylate) perturbation in SW1417 cell line (Tahoe Therapeutics)

Increased expression (100):
- PTMA (prothymosin alpha)
- PABPC1 (poly(A) binding protein cytoplasmic 1)
- KRT8 (keratin 8)
- ACTN4 (actinin alpha 4)
- PPP1R15A (protein phosphatase 1 regulatory subunit 15A)
- SEMA3B (semaphorin 3B)
- GPRC5A (G protein-coupled receptor class C group 5 member A)
- MGAT5 (alpha-1,6-mannosylglycoprotein 6-beta-N-acetylglucosaminyltransferase)
- AGAP1 (ArfGAP with GTPase domain, ankyrin repeat and PH domain 1)
- NDRG1 (N-myc downstream regulated 1)
- HNRNPA2B1 (heterogeneous nuclear ribonucleoprotein A2/B1)
- SLC2A1 (solute carrier family 2 member 1)
- PTPRN2 (protein tyrosine phosphatase receptor type N2)
- FAT1 (FAT atypical cadherin 1)
- CTBP2 (C-terminal binding protein 2)
- ZNRF3 (zinc and ring finger 3)
- HNRNPU (heterogeneous nuclear ribonucleoprotein U)
- MAML2 (mastermind like transcriptional coactivator 2)
- ATP1A4 (ATPase Na+/K+ transporting subunit alpha 4)
- RPL13A (ribosomal protein L13a)
- CD47 (CD47 molecule)
- CTNND1 (catenin delta 1)
- B4GALT5 (beta-1,4-galactosyltransferase 5)
- HNRNPA1 (heterogeneous nuclear ribonucleoprotein A1)
- HMGA1 (high mobility group AT-hook 1)
- MYO5B (myosin VB)
- EPB41L1 (erythrocyte membrane protein band 4.1 like 1)
- CALR (calreticulin)
- RPL23 (ribosomal protein L23)
- TMCC1 (transmembrane and coiled-coil domain family 1)
- RAD23B (RAD23 nucleotide excision repair protein B)
- KRT18 (keratin 18)
- VASP (vasodilator stimulated phosphoprotein)
- MYO18A (myosin XVIIIA)
- HOXB6 (homeobox B6)
- UBE2E2 (ubiquitin conjugating enzyme E2 E2)
- NAV2 (neuron navigator 2)
- RPL18 (ribosomal protein L18)
- EEPD1 (endonuclease/exonuclease/phosphatase family domain containing 1)
- SPTBN1 (spectrin beta, non-erythrocytic 1)
- PGK1 (phosphoglycerate kinase 1)
- DDIT4 (DNA damage inducible transcript 4)
- ARHGAP12 (Rho GTPase activating protein 12)
- ADAM19 (ADAM metallopeptidase domain 19)
- CLDN3 (claudin 3)
- EEF1G (eukaryotic translation elongation factor 1 gamma)
- TPT1 (tumor protein, translationally-controlled 1)
- ITGB4 (integrin subunit beta 4)
- UBC (ubiquitin C)
- TNIP1 (TNFAIP3 interacting protein 1)
- UBE2C (ubiquitin conjugating enzyme E2 C)
- RNF43 (ring finger protein 43)
- PRPF38B (pre-mRNA processing factor 38B)
- TJP2 (tight junction protein 2)
- ZNF292 (zinc finger protein 292)
- EEF1A1 (eukaryotic translation elongation factor 1 alpha 1)
- MSI2 (musashi RNA binding protein 2)
- TINAGL1 (tubulointerstitial nephritis antigen like 1)
- B2M (beta-2-microglobulin)
- PDE8A (phosphodiesterase 8A)
- ERO1A (endoplasmic reticulum oxidoreductase 1 alpha)
- OGA (O-GlcNAcase)
- KIAA1671 (KIAA1671)
- RPL37A (ribosomal protein L37a)
- CEMIP (cell migration inducing hyaluronidase 1)
- ATL2 (atlastin GTPase 2)
- SLCO4A1 (solute carrier organic anion transporter family member 4A1)
- JUP (junction plakoglobin)
- RPS15A (ribosomal protein S15a)
- ITPR3 (inositol 1,4,5-trisphosphate receptor type 3)
- ANKRD10 (ankyrin repeat domain 10)
- YWHAE (tyrosine 3-monooxygenase/tryptophan 5-monooxygenase activation protein epsilon)
- SP3 (Sp3 transcription factor)
- MED13L (mediator complex subunit 13L)
- PPARG (peroxisome proliferator activated receptor gamma)
- ZYX (zyxin)
- UBE2E1 (ubiquitin conjugating enzyme E2 E1)
- CTSA (cathepsin A)
- RUNX2 (RUNX family transcription factor 2)
- ESRP1 (epithelial splicing regulatory protein 1)
- DNAJC5 (DnaJ heat shock protein family (Hsp40) member C5)
- LDHA (lactate dehydrogenase A)
- LGALS3 (galectin 3)
- TPD52L2 (TPD52 like 2)
- VMP1 (vacuole membrane protein 1)
- HDGF (heparin binding growth factor)
- MARK4 (microtubule affinity regulating kinase 4)
- RPS7 (ribosomal protein S7)
- LRRC59 (leucine rich repeat containing 59)
- UBE2H (ubiquitin conjugating enzyme E2 H)
- NUP58 (nucleoporin 58)
- ZFHX3 (zinc finger homeobox 3)
- HLA-A (major histocompatibility complex, class I, A)
- ZMYND8 (zinc finger MYND-type containing 8)
- MYO10 (myosin X)
- CAPN1 (calpain 1)
- ANP32A (acidic nuclear phosphoprotein 32 family member A)
- NUDT4 (nudix hydrolase 4)
- MYO1B (myosin IB)
- RPS29 (ribosomal protein S29)

Decreased expression (100):
FTL YWHAZ STAT1 DCBLD2 RPS2 ABTB2 GOLGB1 RPS6 GNAS RAB7A NCEH1 RPLP1 DSPP ANKHD1 RYBP ROCK2 VCL NPM1 PCLO MAPK8 GOLGA4 APLP2 HSP90B1 GPHN NIPBL
HDLBP MATR3 PARP14 NKTR RBM39 ARIH1 NEK7 CST3 SMURF2 STAU1 ARHGEF12 PDIA3 SENP5 ZSWIM6 MYO1E RAB10 NEBL SPAG9 IPO7 NFE2L2 GLG1 CALM1 IFIH1 TARS1 EXT1
STT3B GSK3B ANKRD12 CEMIP2 RPS5 COPB1 FBXO11 CDC42BPA RPLP0 ZBTB38 CPEB4 MAP4 EIF4G2 EIF1 TAS2R14 EGR1 TXNRD1 RIGI IARS1 XPO1 RALY ASAP1 GAPDH ARHGAP5 WWC1
TNFRSF21 HYCC1 TMEM263 TSC22D2 MAGI3 SLC20A2 USP15 UBAP2 OSBPL8 EIF2AK1 CCND1 WNK1 FAM3C ZFC3H1 PKN2 SLC25A36 FNDC3A SF1 VPS13B UBQLN1 JMJD1C TMSB10 HSP90AB1 PPDPF ARHGAP26
